# KI-20227

Organism: Homo sapiens
Source: Enrichr library LINCS L1000 Chem Pert Consensus Sigs
Set type: genes differentially expressed after treatment with a drug or compound
Resource: https://maayanlab.cloud/sigcom-lincs/#/Download

Up-regulated or higher (244):
UCHL3, ADGRL2, GCNT3, SF3B4, BHMT2, NCAPD3, SIAH2, PTGER3, SERPINF1, CEBPA, CFB, ANXA5, TNFRSF10B, QPRT, TUBB6, PDGFC, LRRC17, LEF1, REG1B, SLC12A7, AKR1C3, TOGARAM1, KRT23, TSPYL5, FBXL5,
CD200, PLA2G2A, IGFBP5, CYP3A5, GOLT1B, S100A11, PPARG, TMEM126B, RBP1, ABAT, SST, WTAP, FKBP14, PTGIS, HMOX1, PHTF2, SLC19A2, PLAC8, MAGED1, GPX7, CPE, PRDX2, CD164, CD320, FBN2,
PLCL2, EFNB3, CPVL, TIMM17B, SLC6A14, SPON1, HEBP2, BST2, TFF2, LAMP5, OGN, TMEM135, ARMCX1, CEACAM5, RNF41, ETNK1, SPRED2, TMPRSS11E, CEMIP, CREB1, ENPP2, TMEM176B, LGALS4, HLA-C, AKR1C1,
TSPAN6, INSIG1, HLA-G, MAMLD1, MOB4, ADI1, REV3L, ATF1, B4GALT5, PMM2, ATG101, ALOX15B, CHSY1, KDELR3, MMP2, MAGEA4, DBI, AZGP1, FEN1, PEMT, IGFBP2, CNIH1, CYBA, UCP2, ADAMTS5,
CDCA4, SKP2, SPRY1, ITGAE, FGFR1, PGD, HDDC2, CHST2, DNAJB14, CPD, LGALS3BP, MEOX2, TMEM100, FIS1, TYMS, S100A4, ZNF160, MAGEA3, TAP1, LSM5, NPTX2, HOXB2, RNPS1, STK10, IFRD2,
IL13RA2, GADD45G, AKR1C2, RAB40B, ALDH1A1, ITIH5, ESR1, DPH2, ZHX2, TNFRSF11B, FHL1, POLE2, SNRPD1, FBXW12, GSTT1, SC5D, TIMP1, IFITM2, CXCL6, HOXC10, CCDC86, DSE, KANK1, NAT1, FAM3C,
EMX2, SLC30A1, IGF1, NOP2, LY6E, MGST2, PSMB8, ACAT2, SGCB, SDC2, LCN2, SLC37A4, SUV39H1, RDH14, RGS2, CST3, LCMT2, NID1, MAGEA1, FASTKD2, PCP4, HLA-F, HOXC6, ELOVL6, MAGEA12,
SNRPE, OLFML3, TMT1A, ACSL1, PNN, RNF6, MRPL46, TFF1, PRRX1, TCTN1, TFF3, SNX7, SIRT3, CD36, SPON2, MRPS35, MRPL20, EPHA3, RRM2, PYCARD, HOXA11, DACH1, LYPD1, CCNE1, PAGE4,
RER1, MICU2, MYL6B, CFI, OSR2, TIMM9, COA3, COL16A1, SRSF7, PHACTR2, CD38, VDAC1, IMP3, UQCR10, LYZ, ING3, MAGEA6, DDX39A, SLC38A1, BMP7, TXNIP, PLBD1, CILP, IFITM3, NDUFAF4,
REG1A, FGF13, MGP, PROM1, AOX1, PTS, NOTCH2NLA, SERPINE2, CNPY2, VPS72, GSTA4, PPP1R3C, TMEM165, S100P, DCN, POP4, GPX3, CCL20, YAP1

Down-regulated or lower (247):
ABCA3, ACOX2, ACTA2, ACTG2, ACTN1, ADD3, ADGRF5, ADGRG1, ADK, AHNAK2, AK4, ALCAM, ALDH3B1, AMIGO2, ANOS1, AP2A2, AQP3, AQP4, AQP8, ASPH, ATF3, ATP6V1H, ATRN, ATXN10, BAMBI,
BCL2A1, BIK, BPHL, C3, CAMK2G, CAPN3, CAST, CCL5, CD14, CD44, CD79A, CD9, CDH1, CDH3, CDKN1B, CEACAM6, CETN3, CFDP1, CHEK1, CHGB, CHST1, CKB, CLCN3, CLDN8, CLEC5A,
COCH, COL4A5, COQ8A, CRELD2, CRISP3, CSRP2, CST1, CST6, CXADR, CXCL3, CYP24A1, CYP4B1, DAXX, DEPP1, DIPK1A, DNAJC12, DNAJC6, DOCK4, DSP, DST, DUSP10, EFEMP1, EFHD1, EIF2S3, ENO2,
EPCAM, ETS1, F3, FAM171A1, FCGBP, FEM1C, FERMT2, FGB, FGF1, FGG, FLNA, FOXC1, GNG11, GPM6B, GPRC5A, GRB7, HEATR1, HLTF, HMGA1, HOPX, HPRT1, HSP90AA1, HSP90AB1, HSPA2, IGF2BP2,
IGF2BP3, IL7R, IMPA1, INHBA, ITGA3, ITPRID2, JAG1, JCHAIN, JOSD1, JUP, KCNS3, KLF6, KLRK1, KRT15, KRT5, KRT6A, KRT7, KRT81, LAMP3, LBH, LEFTY1, LIMCH1, LRRN3, LTBP1, LTBP2,
LY75, LYPLA1, MAL, MALL, MAOA, MAP1B, MARCKS, ME2, MICAL2, MKNK1, MLPH, MMP12, MS4A1, MTHFD2, MXI1, MYH11, MYO1B, NAV2, NDRG1, NDRG2, NEBL, NELL2, NFIB, NLRP2, NOL3,
NR1H2, NRIP3, NRN1, NRXN3, NT5E, NTRK2, NUDT21, NVL, OXSR1, P2RX4, PADI2, PAPSS1, PAPSS2, PCK2, PDE4B, PDE8B, PDP1, PDZD8, PFKFB3, PFKP, PHF20, PIK3CA, PIN1, PJA2, PLAU,
PLK1, PMEL, PMP2, PMP22, PODXL, PPA1, PPP1R13L, PPP3CA, PRAME, PRKCA, PRODH, PSIP1, PTK2, PTPRK, PTX3, RAB21, RAI14, RARRES1, RCBTB2, RGS10, RGS13, RGS4, RIPK2, RTN3, S100A7,
S100A9, SAT1, SCGB2A2, SCNN1B, SCPEP1, SDC4, SELENBP1, SERINC3, SERPINI1, SFTPD, SGK1, SLC2A3, SLC39A8, SLC4A4, SLPI, SORBS2, SPINT2, SPTBN1, SSR3, STXBP2, SYBU, SYNM, TACSTD2, TAL1, TARBP1,
TBXA2R, TCEA1, TCIM, TCP11L1, TFPI, TGFB1I1, THBD, THBS1, TM4SF1, TNFSF10, TNIK, TPD52, TPM2, TPM4, TSC22D1, TUBA4A, UBAP2, UCHL1, UNC13B, VEGFA, WFDC1, YWHAH
